# SA-1920687

Organism: Homo sapiens
Source: Enrichr library LINCS L1000 Chem Pert Consensus Sigs
Set type: genes differentially expressed after treatment with a drug or compound
Resource: https://maayanlab.cloud/sigcom-lincs/#/Download

Up-regulated or higher (242):
ABAT, ABLIM1, ACP2, ACP5, ADGRF5, ADGRG6, AGT, AKR1C1, AKR1C2, AKR1C3, ALDH1A2, ALDH2, ALDH3A2, ALDOA, AMD1, AOC1, AP2A2, APOD, AQP3, ARHGEF3, ASL, ASRGL1, ATP2B1, ATP6V0D1, AZGP1,
BASP1, BBOX1, BBX, BEX3, BEX4, BIN1, CASP10, CD38, CDC25B, CDC42, CDH1, CDHR1, CEACAM1, CEACAM6, CES2, CFB, CH25H, CHP1, CHST2, CLDN3, CLGN, CLIC1, CLU, COBLL1, COG2,
CRYM, CST3, CTSH, CXCL14, CYB5R1, DACH1, DCLK1, DEFB1, DES, DHCR24, DNAJB1, DNMBP, DPP4, DUSP5, EFNA1, EFNB2, ELMO3, ELOVL5, EMX2, EPHA3, EPHX1, ESR1, FBLN1, FBP1, FGFR2,
FIS1, FMO5, FXYD2, FZD1, FZD10, GADD45G, GBA3, GDF15, GEM, GJB1, GNG12, GOLM1, GOT1, GPX3, GREB1, GSTA4, GULP1, HAMP, HGD, HLA-DMB, HPN, IFI6, IFIT1, IFRD2, IGFALS,
IGFBP2, IGFBP6, IL13RA2, IL6ST, IRF8, ISG15, KAZN, KIF5B, KLK11, KLK2, KLK3, LGALS2, LGALS3BP, LPAR6, LRP2, LYN, LYRM9, MAF, MALL, MAOA, MAT2A, MBP, MGAT4A, MGLL, MGP,
MLPH, MS4A1, MSMB, MSRB2, MUC5B, MVP, MYH10, NAPA, NAV2, NBL1, NDFIP1, NDUFB7, NECAB3, NEFH, NEU1, NKX3-1, NNMT, NPY, NQO1, NSMF, OAZ3, OSBPL10, PCP4, PCSK1N, PDE9A,
PHACTR2, PIP, PIR, PLAAT4, PLCB1, PLCB3, PLEKHB2, PLEKHF2, PLPP3, PMP22, POLD4, PPFIBP2, PRKAB1, PRKACB, PRKAR2B, PRPF4, PRSS8, PSMA6, PSMB3, PTP4A1, PTPRG, QDPR, RAD23B, RAI2, RASGRP1,
RBM47, RCAN2, REEP1, RETREG1, RGS5, RNF167, RNF43, RRBP1, RTN1, RUVBL1, SAT1, SCD5, SEC14L2, SELENOP, SERPINB6, SHOX2, SLC15A2, SLC22A4, SLC3A1, SLC44A4, SLC47A1, SLIT2, SMARCA1, SMPDL3A, SORBS1,
SOX17, SPATS2L, SPINT2, SREBF1, SSR4, STAG2, STC1, STMN2, STXBP2, TAF15, TARP, TBC1D8, TBC1D9, TBL1X, TCEA2, TFDP2, TFPI, TFPI2, TGFBR2, TGM2, TIMP3, TLK2, TMC5, TMEM131, TMPRSS2,
TMSB15A, TNFSF10, TOP1, TPPP3, TRIOBP, TSNAX, TTC38, TUBB2A, TXNDC9, TXNIP, UBE2C, UCP2, VAMP8, VPS35L, WSB1, ZEB1, ZNF423

Down-regulated or lower (248):
ZNF426, MAGEA6, GBP2, CDKN2A, SORL1, FAM169A, MAGEA3, COL10A1, MMP1, RFC5, VCL, SLC24A3, CSF2RB, FERMT1, GLIPR1, NR2F6, DVL3, TRIP13, GRWD1, KLK5, UBE3C, CHAC1, RCOR1, OLFML3, CHN1,
MRE11, TRIM29, PKP1, PLCE1, NYNRIN, EHD3, GPX7, ADGRG2, SERBP1, STK38L, ERGIC2, ACAA1, SCPEP1, VPS13C, ELK3, RBM34, SELL, LEPROTL1, CALM3, KRT17, ZMAT3, ARHGEF6, CHI3L1, PDE10A, GTF2A2,
INTS13, CADM1, ADAMTS5, NID2, TNFRSF10B, ADA, DAXX, CHPT1, S100A8, LAMA3, MCM4, ASNS, CSRP2, DTX4, THY1, PDLIM1, PCSK5, PI3, YBX1, FKBP11, FHL2, SERPINA6, FEZ1, CDC20, TYRP1,
SOX11, UBR7, GNAS, STAT3, PPID, DENND3, SERPINB2, MMP9, CEP57, ELP1, CCND2, TUSC3, CXCL10, STK26, ELANE, UQCRC2, MT1H, OXTR, DHRS2, BOP1, GAS1, CRABP1, HILPDA, PPIF, TPST2,
COL11A1, FADD, F13A1, MAGEA12, NCF2, MEF2C, HOXC6, KLK10, MKNK1, PTGER4, PADI3, ARHGEF40, RPS17, MAGEA1, SAP30, LMO4, NT5DC2, SNRPA1, PLAGL1, PTPRZ1, RTCA, KRT7, TSLIG3A, FMO3, PRR5L,
GALNT2, DUSP7, MCAM, LTBP2, CENPE, PXDN, B4GALT6, RADX, TIMM9, RUNX3, BID, CEP55, POLR3G, PPP2CB, ISLR, ZNHIT6, NOTCH3, KLHL21, VAMP1, PLAU, LCE2B, YTHDF1, INA, BTG3, CDC50A,
NRBF2, TBC1D2B, WT1, TRMT13, GATM, NLE1, PAK1, PWP1, ARL14, THAP12, POLR1C, TMEM45A, TENT5A, GNAI1, AGAP1, ENAH, PAPSS1, CALML5, CST6, PIEZO1, TAF1D, ANO1, SERPINB5, PAXIP1, ALCAM,
AQP9, PLSCR3, CLEC11A, ICAM1, RNF11, S100A7, FAR2, DMTF1, PPBP, PTHLH, NARS2, HSD17B2, CHEK1, NEDD4, CD53, PABPC4, QKI, DUSP2, CDCA4, SMIM8, SLC5A6, CRIP1, PRKCA, FXYD5, GZMB,
S100P, KLK6, ITM2A, S100A2, RAB11FIP1, TIMM13, MFN1, TDG, CLEC5A, EGR3, OIP5, MMP19, COMP, CLNS1A, MCTP2, SGCB, ADGRE2, KRT5, CCN2, MT1X, FNDC3B, HEATR1, NRN1, LAMC2, LMCD1,
CYB5R2, RARRES1, FDXR, PLCXD1, PAX6, CLC, POSTN, CD163, SLC39A14, PTGER2, GBP1, BHLHE41, THAP11, SF3A2, ARHGAP32, UCK2, MDFIC, BCL2A1, GGH, TSEN2, PKP2, RAB25, INSL4
